Homoharringtonine_SNU-1
Homo sapiens, Harmonizome dataset Tahoe Therapeutics Tahoe 100M Perturbation Atlas

Homoharringtonine perturbation in SNU-1 cell line (Tahoe Therapeutics)

Set type: drug perturbation
Association: gene-drug perturbation associations by differential expression of gene following drug perturbation
Measurement: gene expression by RNA-seq

Increased expression (100):
BIRC3, EZR, TXNIP, PPP1R15A, SQSTM1, KLF10, JUN, TEAD1, CRIM1, PLK2, NOCT, PRRC2C, ETS1, GPC5, BRD2, ANXA2, GADD45B, KDM6B, SAMD4A, PHLDA1, SFPQ, RTN4, NFKBIA, GADD45A, CITED2,
ITGB1, SLC4A7, RSRC2, ZC3H7B, ABCA5, TSC22D2, PLA2G4C, ARRDC3, OGA, SGMS2, FLNA, ERRFI1, EGR1, GPATCH2L, KMT2E, FOS, CXCL8, FOSB, EIF5, ZBTB10, IL6ST, FOXN2, MCL1, HIF1A, REL,
CSF1, CTNNAL1, KLF2, NOC3L, AFF4, KPNA4, FOSL1, RANBP2, MED13, GATA6, NFKB2, PPP3CA, DAAM1, TNFAIP3, ZC3H11A, MAFF, EP300, RASAL2, TUT7, BIRC2, RHOB, TASOR2, ABTB2, AHNAK, H3-3B,
SUPT6H, RBMS2, ZBTB21, FOXO3, GLS2, DHRS2, ESF1, MIDEAS, AZIN1, RAPH1, HMGA1, TUFT1, TMEM41B, S100A11, PPP2R2A, ELOVL5, DSCAM, NOLC1, NABP1, SNAPC1, ANKRD1, BDP1, RYK, CBLL1, GPATCH4

Decreased expression (100):
- PDE4B (phosphodiesterase 4B)
- PTMA (prothymosin alpha)
- GAPDH (glyceraldehyde-3-phosphate dehydrogenase)
- PDE4D (phosphodiesterase 4D)
- VCL (vinculin)
- RBMS3 (RNA binding motif single stranded interacting protein 3)
- FOXP1 (forkhead box P1)
- B3GALT1 (beta-1,3-galactosyltransferase 1)
- NBEA (neurobeachin)
- HDAC9 (histone deacetylase 9)
- SOX6 (SRY-box transcription factor 6)
- IMMP2L (inner mitochondrial membrane peptidase subunit 2)
- SCD (stearoyl-CoA desaturase)
- PKM (pyruvate kinase M1/2)
- DLG1 (discs large MAGUK scaffold protein 1)
- ADAM10 (ADAM metallopeptidase domain 10)
- TJP1 (tight junction protein 1)
- CPED1 (cadherin like and PC-esterase domain containing 1)
- INPP4B (inositol polyphosphate-4-phosphatase type II B)
- BMP10 (bone morphogenetic protein 10)
- SSBP2 (single stranded DNA binding protein 2)
- NPAS2 (neuronal PAS domain protein 2)
- AGAP1 (ArfGAP with GTPase domain, ankyrin repeat and PH domain 1)
- EFNA5 (ephrin A5)
- SMYD3 (SET and MYND domain containing 3)
- TPT1 (tumor protein, translationally-controlled 1)
- GLI3 (GLI family zinc finger 3)
- PRELID2 (PRELI domain containing 2)
- CACNB4 (calcium voltage-gated channel auxiliary subunit beta 4)
- EGFR (epidermal growth factor receptor)
- RPS6 (ribosomal protein S6)
- ZMYND8 (zinc finger MYND-type containing 8)
- NFIA (nuclear factor I A)
- TMSB4X (thymosin beta 4 X-linked)
- MINDY2 (MINDY lysine 48 deubiquitinase 2)
- MKI67 (marker of proliferation Ki-67)
- TTC28 (tetratricopeptide repeat domain 28)
- EVI5 (ecotropic viral integration site 5)
- SPATS2L (spermatogenesis associated serine rich 2 like)
- ZEB1 (zinc finger E-box binding homeobox 1)
- MYO5C (myosin VC)
- CCND1 (cyclin D1)
- CAMKMT (calmodulin-lysine N-methyltransferase)
- TCF7L2 (transcription factor 7 like 2)
- TNFRSF11B (TNF receptor superfamily member 11b)
- PDGFC (platelet derived growth factor C)
- GCNT1 (glucosaminyl (N-acetyl) transferase 1)
- LPP (LIM domain containing preferred translocation partner in lipoma)
- TMEM65 (transmembrane protein 65)
- GSE1 (Gse1 coiled-coil protein)
- SBF2 (SET binding factor 2)
- STAT1 (signal transducer and activator of transcription 1)
- FLNB (filamin B)
- ENOX1 (ecto-NOX disulfide-thiol exchanger 1)
- DPYD (dihydropyrimidine dehydrogenase)
- TAS2R14 (taste 2 receptor member 14)
- PYGB (glycogen phosphorylase B)
- GLI2 (GLI family zinc finger 2)
- CALM2 (calmodulin 2)
- ZNF438 (zinc finger protein 438)
- PRUNE2 (prune homolog 2 with BCH domain)
- BMP2K (BMP2 inducible kinase)
- TOP2A (DNA topoisomerase II alpha)
- ZBTB20 (zinc finger and BTB domain containing 20)
- RPS8 (ribosomal protein S8)
- MTHFD1L (methylenetetrahydrofolate dehydrogenase (NADP+ dependent) 1 like)
- LOXL3 (lysyl oxidase like 3)
- FHIT (fragile histidine triad diadenosine triphosphatase)
- HSP90AA1 (heat shock protein 90 alpha family class A member 1)
- TRERF1 (transcriptional regulating factor 1)
- RPLP1 (ribosomal protein lateral stalk subunit P1)
- NFAT5 (nuclear factor of activated T cells 5)
- TCF12 (transcription factor 12)
- DIAPH2 (diaphanous related formin 2)
- MACROD2 (mono-ADP ribosylhydrolase 2)
- NAV2 (neuron navigator 2)
- CENPF (centromere protein F)
- ENO1 (enolase 1)
- RPL34 (ribosomal protein L34)
- PABPC1 (poly(A) binding protein cytoplasmic 1)
- SDK1 (sidekick cell adhesion molecule 1)
- CDC42BPA (CDC42 binding protein kinase alpha)
- UNC13A (unc-13 homolog A)
- ALDH3A2 (aldehyde dehydrogenase 3 family member A2)
- RPLP0 (ribosomal protein lateral stalk subunit P0)
- CAMK1D (calcium/calmodulin dependent protein kinase ID)
- DOCK3 (dedicator of cytokinesis 3)
- MBNL1 (muscleblind like splicing regulator 1)
- LDHA (lactate dehydrogenase A)
- GNAS (GNAS complex locus)
- RAD51B (RAD51 paralog B)
- PTPRG (protein tyrosine phosphatase receptor type G)
- TGFBR3 (transforming growth factor beta receptor 3)
- CUX1 (cut like homeobox 1)
- RPL35A (ribosomal protein L35a)
- NFE2L2 (NFE2 like bZIP transcription factor 2)
- KPNB1 (karyopherin subunit beta 1)
- HEG1 (heart development protein with EGF like domains 1)
- HSP90B1 (heat shock protein 90 beta family member 1)
- CYB5B (cytochrome b5 type B)
